# Pyridoxine (hydrochloride)_C32

Organism: Homo sapiens
Source: Harmonizome dataset Tahoe Therapeutics Tahoe 100M Perturbation Atlas
Set type: drug perturbation
Association: gene-drug perturbation associations by differential expression of gene following drug perturbation
Measurement: gene expression by RNA-seq

Pyridoxine (hydrochloride) perturbation in C32 cell line (Tahoe Therapeutics)

Increased expression (100):
IGFBP3, FRMD4A, ASPH, DST, HIVEP3, GPC6, NLGN1, SERPINE2, HSP90AA1, SPTBN1, VIM, MACROD2, TNNC1, MDGA2, STAT1, PLOD2, PCDH7, ITPR2, AKAP12, HSP90AB1, SFTPA2, LEF1, FN1, HNRNPA2B1, FLNA,
SMYD3, IMMP2L, SPARC, PDE4D, SYNE2, FMN1, LAMB1, NAV1, RNF213, NAV3, PPFIBP1, MACF1, FRMD6, TM4SF1, SETBP1, NRP2, PITPNC1, GBE1, PRELID2, MAML3, AHNAK, EFNA5, RAD51B, EIF2AK2, TSC22D1,
EFCAB13, FBXO32, ENO1, CAPRIN1, WWOX, PFKFB4, FAT1, AFAP1, CUL4B, ADM, CD44, APLP2, PCLO, LRMDA, SRRM2, TOP2A, ZC3HAV1, PRKDC, ATP11A, NEGR1, LSAMP, SUMF1, BRD2, EXOC4, SHC4,
ATXN1, LIMCH1, MAP1B, A2M, TEAD1, NFE2L1, LRBA, UTRN, MYO10, BABAM2, STAMBPL1, CRIM1, HSPA8, SPATS2L, OSBPL10, FGGY, ITGA2, TNS3, RNF150, NEDD4, STARD13, MT2A, SDCCAG8, AFAP1L1, NAALADL2

Decreased expression (100):
HSPA5, ERO1A, HSP90B1, CD109, MDM2, PTPN12, GAPDH, MAGI2, GDF15, SBF2, PRKRIP1, EGR1, COPA, CDC73, UBE2H, ESYT2, CALU, NAV2, DCBLD2, COL19A1, MKLN1, P4HB, BRAF, MARK3, VCL,
PDIA4, RBPJ, NBAS, KMT2C, CUX1, MRPS6, TAGLN2, SLC25A36, PTCHD4, COG5, GOLGA4, PTTG1IP, ARPC2, SRPK2, FYN, RNF19A, HELZ, RBM33, BBX, RNF145, TPD52, P4HA1, POM121C, MEF2A, TMEM123,
SMURF1, TBC1D22A, CABIN1, CALD1, FNIP1, PAFAH1B1, SCFD2, NDRG1, PAN3, WSB1, CNOT2, NF1, SLC5A3, ARIH1, UBE2D3, RPS6KA3, RUNX1, ZC3H11A, SETD5, PTPRJ, GHR, MBNL2, MTPN, NPAS2, ADNP,
RCOR1, BAIAP2L1, MON2, TAOK1, TMTC2, PABPC1, NUP58, PTK2, POTEF, POM121, PCNX1, RTN4, MED13, KIRREL1, RABGEF1, LOC112694756, SCD, PIAS2, PIK3C2A, RAP1B, PYGB, ATF6, HDAC9, RHOA, ZBTB20
